Organism: Rattus norvegicus
Source: Enrichr library TG GATES 2020
Set type: genes differentially expressed in rat or human cells and tissues after a compound
Resource: https://toxico.nibiohn.go.jp/english/

Genes (130):
- Abcc3 (ATP binding cassette subfamily C member 3)
- Acer2 (alkaline ceramidase 2)
- Adamts7 (ADAM metallopeptidase with thrombospondin type 1 motif, 7)
- Adcy6 (adenylate cyclase 6)
- Adpgk (ADP-dependent glucokinase)
- Afg2a (AAA ATPase AFG2A)
- Ak4 (adenylate kinase 4)
- Akr1b7 (aldo-keto reductase family 1, member B7)
- Alas1 (5'-aminolevulinate synthase 1)
- Aldh1a1 (aldehyde dehydrogenase 1 family, member A1)
- Aldh1b1 (aldehyde dehydrogenase 1 family, member B1)
- Amacr (alpha-methylacyl-CoA racemase)
- Amhr2 (anti-Mullerian hormone receptor type 2)
- Angptl4 (angiopoietin-like 4)
- Apoa4 (apolipoprotein A4)
- Por (cytochrome p450 oxidoreductase)
- Arhgef26 (Rho guanine nucleotide exchange factor 26)
- Asrgl1 (asparaginase and isoaspartyl peptidase 1)
- Atg4d (autophagy related 4D, cysteine peptidase)
- Bcl2l11 (Bcl2-like 11)
- Bcl6b (BCL6B, transcription repressor)
- Bhlhe40 (basic helix-loop-helix family, member e40)
- Cacnb2 (calcium voltage-gated channel auxiliary subunit beta 2)
- Cbll1 (Cbl proto-oncogene like 1)
- Ccdc86 (coiled-coil domain containing 86)
- Cd93 (CD93 molecule)
- Cdc50b (cell division cycle 50 P4-ATPase accessory subunit B)
- Cib2 (calcium and integrin binding family member 2)
- Clec11a (C-type lectin domain containing 11A)
- Clec9a (C-type lectin domain containing 9A)
- Colec12 (collectin sub-family member 12)
- Cpt1a (carnitine palmitoyltransferase 1A)
- Crebrf (CREB3 regulatory factor)
- Csad (cysteine sulfinic acid decarboxylase)
- Cyp26b1 (cytochrome P450, family 26, subfamily b, polypeptide 1)
- Cyp3a23-3a1 (cytochrome P450, family 3, subfamily a, polypeptide 23-polypeptide 1)
- Cyp8b1 (cytochrome P450 family 8 subfamily B member 1)
- Dbp (D-box binding PAR bZIP transcription factor)
- Dhx32 (DEAH-box helicase 32 (putative))
- Dpp6 (dipeptidyl peptidase like 6)
- Eea1 (early endosome antigen 1)
- Eif2b3 (eukaryotic translation initiation factor 2B subunit gamma)
- Enpp2 (ectonucleotide pyrophosphatase/phosphodiesterase 2)
- Fam171b (family with sequence similarity 171, member B)
- Fam89a (family with sequence similarity 89, member A)
- Fbxo46 (F-box protein 46)
- Fdx2 (ferredoxin 2)
- Foxp1 (forkhead box P1)
- Fzd4 (frizzled class receptor 4)
- Gadd45b (growth arrest and DNA-damage-inducible, beta)
- Gadl1 (glutamate decarboxylase-like 1)
- Gpcpd1 (glycerophosphocholine phosphodiesterase 1)
- Gpd1l (glycerol-3-phosphate dehydrogenase 1 like)
- Hamp (hepcidin antimicrobial peptide)
- Hdc (histidine decarboxylase)
- Hrh3 (histamine receptor H3)
- Hykk (hydroxylysine kinase)
- Igg-2a (gamma-2a immunoglobulin heavy chain)
- Insig2 (insulin induced gene 2)
- Irf2bp2 (interferon regulatory factor 2 binding protein 2)
- Jam2 (junctional adhesion molecule 2)
- Kat2a (lysine acetyltransferase 2A)
- Klf11 (KLF transcription factor 11)
- Klf12 (KLF transcription factor 12)
- L3hypdh (trans-L-3-hydroxyproline dehydratase)
- Lepr (leptin receptor)
- Lmnb2 (lamin B2)
- LOC100912602
- LOC102554026 (uncharacterized LOC102554026)
- Ltbp4 (latent transforming growth factor beta binding protein 4)
- Mafb (MAF bZIP transcription factor B)
- Map2k6 (mitogen-activated protein kinase kinase 6)
- Mapt (microtubule-associated protein tau)
- Mboat1 (membrane bound glycerophospholipid O-acyltransferase 1)
- Mdfic (MyoD family inhibitor domain containing)
- Mfhas1 (multifunctional ROCO family signaling regulator 1)
- Mlc1 (modulator of VRAC current 1)
- Myh10 (myosin heavy chain 10)
- Noct (nocturnin)
- P2rx7 (purinergic receptor P2X 7)
- P2ry2 (purinergic receptor P2Y2)
- Pbsn (probasin)
- Pde4b (phosphodiesterase 4B)
- Pgpep1 (pyroglutamyl-peptidase I)
- Pla2g15 (phospholipase A2, group XV)
- Plec (plectin)
- Plxnc1 (plexin C1)
- Poteml2 (POTE ankyrin domain family member M like 2)
- Ppm1k (protein phosphatase, Mg2+/Mn2+ dependent, 1K)
- Prickle2 (prickle planar cell polarity protein 2)
- Prkra (protein activator of interferon induced protein kinase EIF2AK2)
- Prlr (prolactin receptor)
- Prss36 (serine protease 36)
- Ptdss2 (phosphatidylserine synthase 2)
- Ptgis (prostaglandin I2 synthase)
- Ralgps2 (Ral GEF with PH domain and SH3 binding motif 2)
- Rell1 (RELT-like 1)
- Rgs16 (regulator of G-protein signaling 16)
- Rnf169 (ring finger protein 169)
- Ro60 (Ro60, Y RNA binding protein)
- Scd (stearoyl-CoA desaturase)
- Serf1 (small EDRK-rich factor 1)
- Serpina5 (serpin family A member 5)
- Sh3bp5 (SH3-domain binding protein 5)
- Slamf9 (SLAM family member 9)
- Slc2a5 (solute carrier family 2 member 5)
- Slc35d2 (solute carrier family 35 member D2)
- Slc46a3 (solute carrier family 46, member 3)
- Slc6a9 (solute carrier family 6 member 9)
- Sorl1 (sortilin related receptor 1)
- Spice1 (spindle and centriole associated protein 1)
- Srd5a1 (steroid 5 alpha-reductase 1)
- Ssx2ip (SSX family member 2 interacting protein)
- Stbd1 (starch binding domain 1)
- Syne1 (spectrin repeat containing nuclear envelope protein 1)
- Tbx3 (T-box transcription factor 3)
- Tent5c (terminal nucleotidyltransferase 5C)
- Tex2 (testis expressed 2)
- Tfrc (transferrin receptor)
- Trmt61a (tRNA methyltransferase 61A)
- Tsku (tsukushi, small leucine rich proteoglycan)
- Tubb2a (tubulin, beta 2A class IIa)
- Ugt2b1 (UDP glucuronosyltransferase 2 family, polypeptide B1)
- Ugt2b34 (UDP glucuronosyltransferase 2 family, polypeptide B34)
- Vav2 (vav guanine nucleotide exchange factor 2)
- Xk (X-linked Kx blood group antigen, Kell and VPS13A binding protein)
- Xpnpep2 (X-prolyl aminopeptidase 2)
- Zbtb20 (zinc finger and BTB domain containing 20)
- Zdhhc23 (zDHHC palmitoyltransferase 23)
- Zmat1 (zinc finger, matrin-type 1)

Gene set: 6hr tolbutamide
